CPC004 HT29 6H-BRD-A75409952 (wortmannin)-10.0
Homo sapiens, Enrichr library LINCS L1000 Chem Pert

Set type: genes differentially expressed after treatment with a drug or compound
Resource: https://clue.io/

Up-regulated or higher (40):
ADM, BLNK, CAPN1, DUSP22, CCNA2, ZSCAN2, CAV2, ZSCAN18, CTRB2, CRADD, GPER1, STK10, CYB5B, VAV3, CAPN10, CAPZB, BBS4, ZSCAN5A, CLEC4A, RTCB, BABAM2, ABHD2, NUCB2, DUSP7, EHMT1,
SUGCT, CBLL1, CAV1, RAP1GAP, PKP3, CCL5, ADAM17, CRYZ, GTF2I, ZSWIM1, BIRC2, DENR, MRPL12, EBP, CCDC25

Down-regulated or lower (37):
ABHD2 ARSJ ASAP2 ATXN1 BDH2 BTD CILP COBLL1 COL6A1 CUL9 DPP6 DTNA DTNB EED GRIA3 IMPG1 KCNJ12 KRT31 LGI2 LGR4 LILRB3 MTCL1 NOS2 NPEPL1 NQO2
NR4A2 PIGF PKLR PRR16 PTMA REEP4 RFX1 RREB1 SH3BP5 TBX19 TNIP1 ZZEF1
